Organism: Mus musculus
Source: Enrichr library RNAseq Automatic GEO Signatures Mouse
Set type: genes differentially expressed between conditions of a GEO RNA-seq study

Up-regulated or higher (250):
2310030G06Rik, Abhd4, Acap2, Adi1, Adprs, AI413582, Aldh3a2, Alg2, Alox5, Anapc2, Ankrd17, Ap3d1, App, Asns, Brix1, Bscl2, Calcb, Calr3, Casp3, Cbr1, Cbr3, Ccnl2, Cd24a, Cdc16, Cep19,
Ces2e, Chordc1, Cibar1, Ckmt1, Clk3, Cln5, Cnot7, Coasy, Cobll1, Col9a3, Csf1r, Ctnnal1, Cttnbp2nl, Cyb5a, Czib, Dcaf4, Dctn4, Ddx50, Dennd2b, Depdc7, Dgkz, Dhx15, Dnajb1, Dnmt3a, Dync2i1,
Ednra, Efs, Eif3h, Eif5a2, Elp3, Elp4, Emc1, Eola1, Eprs1, Erbb2, Ercc5, Evpl, Fam124a, Fam177a, Fam216a, Fam3c, Fbxo38, Fbxw9, Fstl1, Gcsh, Gdi2, Gdpd1, Get1, Gfra2, Gja5,
Glo1, Gm10145, Gm14226, Gm7972, Gnb1l, Gpd1l, Gpn3, Gpr22, Grb10, Grb14, Gtf2e2, Gtse1, Herpud1, Hibadh, Hmgn1, Hnrnpa2b1, Hsd3b7, Icmt, Idh1, Ids, Ift81, Il25, Impact, Inpp5k, Ints7,
Irf6, Itpkc, Kank1, Kbtbd4, Kctd10, Klhl12, Klhl38, Krt14, Lhfpl2, Lias, Lrrk2, Ltc4s, Lztr1, Magee1, Map4k2, Me2, Meis1, Mest, Mfsd1, Mgst1, Miga1, Mnmip1, Pfn2, Msh6, Mt1,
Mt2, Mt3, Muc15, Myo18b, Myzap, Naa12, Nectin4, Nemf, Nhej1, Nisch, Orai2, Otub2, Pafah2, Pard6g, Parg, Pcyt1a, Pef1, Pex7, Pidd1, Pierce1, Pik3r4, Pim2, Plek2, Pltp, Pmaip1,
Pmm1, Polr2b, Ppfibp1, Ppid, Ppip5k2, Ppm1f, Ppp1r12a, Prrg4, Prss56, Psmd5, Pus7, Pwp1, Rab3gap2, Rabep1, Rad1, Raet1d, Rapsn, Rasl11a, Rbfox2, Rbm14, Rbm39, Rbmx, Repin1, Rhoa, Ric8b,
Ripk4, Rlig1, Rnf227, Rprm, Rsbn1l, Rufy2, S100a16, Sack1h, Sat1, Sdcbp, Sde2, Selenop, Sfn, Sgk1, Sh3bp4, Slc25a22, Slc31a2, Slc35a1, Slc35f5, Slc39a13, Slc39a14, Slc39a6, Slc40a1, Slc4a3, Smg7,
Smim14, Snx7, Spart, Spint2, Sqstm1, Ss18, Ssu72, Stam, Stam2, Stat5b, Strada, Syncrip, Tada1, Tada2a, Tbc1d14, Tcaf1, Tdrkh, Tmem59, Tmx1, Tnfrsf18, Trim16, Tspan12, Ttc5, Ube2j1, Ube2w,
Ubxn4, Ubxn7, Uggt1, Usp33, Usp4, Usp5, Vps11, Washc3, Wdr11, Wdr35, Wdr46, Wrap73, Xpo5, Ykt6, Zc3h11a, Pex1, Zfp334, Zfp365, Zfp750, Zfp781b, Zfp800, Zfyve9, Zmynd8, Zscan21, Zyg11b

Down-regulated or lower (250):
Sptlc2, Akap6, Ppm1k, Ccdc141, Usp14, Zcrb1, Vps8, Ifit3b, Sntb1, Cilk1, Abcb7, Jak1, Mapkapk3, Baiap2l1, Col4a5, Rsad2, Orc3, Cdkal1, Asxl2, Clec16a, Nek7, Pdpk1, Cr1l, Trim30a, Stoml1,
Ppargc1b, Frmd5, Ube2d3, Nlrc5, Gga1, Idi1, Lmbr1, Ldb3, Nlk, Stat3, Gbp7, Dtd1, Casp2, Wdr12, Ttll5, St7l, Rcan2, Ddx31, Exoc1, Ghr, Ca2, Zfp638, Ascc3, Parp14, Myom1,
Srrm1, Ptcd2, Arih2, Lgals9, Nup205, Zfp984, Clic4, Usp6nl, Atpsckmt, Irgm2, Parp9, Ano6, Wdr44, Tdrd3, Pak3, Cpt1c, Rhbdd1, Tnni3k, Ncam1, Stat2, Ehd4, Stx7, Actc1, Il18bp, Setdb2,
Trap1, Ica1, Epb41l3, Cxcl10, Ddx60, Cobl, Tor1aip1, Mbnl2, Sox6, Xpr1, Tbc1d32, Spats2l, Fgf13, H2-T22, Lamp2, Txlnb, Gm9845, Samd4, Baiap2, Prmt7, Hmces, Tasp1, Scaper, Map2k1, H2-T24,
Gm12250, Snd1, Map4, Gm12185, Cdh2, Fstl4, Babam2, Srgap2, Nipbl, Creb3l2, Akr1b1, Stat1, Prcp, Mical2, Zfp639, Gria3, Mypn, Slc4a7, Gab2, Abcb8, Phkb, Bcs1l, Camk2d, Celf2, Tbc1d19,
Herc6, Mgrn1, Plekha1, Trim55, Trip12, Cd55, BC023105, Ifit3, Dnajc10, Fars2, Itga1, Pde1c, Trim30d, Arhgef1, Tsr1, Ctso, Psmd14, Ifit2, Sgcd, Pdlim5, Supt3, Trnt1, Gbp4, Chrm2, Uba7,
Cmpk2, Tnrc6b, Focad, Fam120a, Srl, Cstpp1, Stom, Wdr36, Ascc2, Cacnb2, Oasl2, Bcl2, Pdgfc, Agfg1, Erap1, BC004004, Rad17, Tap1, Nampt, Ifi44, Syngr2, Dph6, Mx2, Asb13, Mylk3,
Tlr3, Plekha5, Tmem140, Gadd45g, Rhbdd2, Zbtb20, Cops4, Tor3a, Stxbp1, Dapk1, AW011738, Trip11, Tmem184b, Hycc1, Gbp2, Gbp11, Ano3, Schip1, Hecw2, Pdp1, Luc7l, Gbp9, Ide, Nars2, Gng12,
Cul2, Gbp6, Qsox1, Psd3, St6galnac4, Irf1, Msmo1, Mettl15, Clic5, Sorbs2, F830016B08Rik, Ank2, Usp28, Srebf2, Slc6a19, Ehbp1, Ptbp3, Exoc6b, Prpf4b, Slc26a11, Cpq, Ptprk, Cd274, Umad1, Rnf14,
Lars1, Celf1, Plcg2, Tnfsf10, Rasl11b, Mtfr1l, Gk, Eps15, Nmi, Grk5, Lpp, Pnpt1, Oas1b, Fam168a, Tlr2, Atad1, Zc3hav1, Ncoa7, Gsr, Ifit1, Igtp, Abtb2, Iigp1, Exoc4, Kif16b

Gene list: Cultures Neonatal Cardiomyocytes Gapmers GSE143929 2
Study: GSE143929
